Organism: Homo sapiens
Source: Enrichr library LINCS L1000 Chem Pert
Set type: genes differentially expressed after treatment with a drug or compound
Resource: https://clue.io/

Up-regulated or higher (149):
ABCA1, ABCF1, ACO2, AGER, AGO2, AHCYL2, AK2, AKAP9, AKTIP, ALPK1, ANK1, APOBEC3A, ARHGAP33, ARID5B, ARMC6, ARSD, ATOSB, ATP5F1D, ATP8B2, ATXN10, AURKA, BCKDK, BCL10, BCL6, BMAL1,
BTBD3, C2orf68, C2orf72, CARD8, CAST, CCND2, CD163, CD4, CELA2B, CEP76, CLCN4, CLDND1, CLEC10A, CLINT1, CNOT1, CNPPD1, COLGALT2, CYP1A2, CYTH1, DCAF11, DDB1, DDX28, DYNC1LI2, DYRK2, EED,
EHD2, EIF3B, ELAVL4, ENTPD4, EPHX2, EPS15, ETF1, FRMPD1, FRZB, GAPDH, GK2, GPALPP1, GPR135, HEXB, HNRNPA3, HSPB6, HSPG2, IDS, IDUA, IFT122, IFT81, IGHM, IGHMBP2, IL12A, IL16,
IL1RN, IL27RA, INVS, ITCH, ITGA2B, ITGB4, ITSN1, KCND2, KCND3, KIR3DL1, KMO, KRT19P2, KRT5, LAMB4, LHCGR, LILRA2, LIMCH1, MAP2K7, MAPRE3, MRM2, NEMP1, NEU2, NOP14-AS1, NPEPL1, NPRL3,
NR0B1, NR0B2, NR2E3, NR4A3, NRG1, NRP1, OR10J1, OR2B2, OR7A5, PGGT1B, PPFIBP2, PPIA, PPP2R5A, PPP2R5D, PREPL, PRPF18, PSMB4, PSMD10, PTMA, PTPRJ, PYY, RAD50, RAD51C, REEP4, RHPN1-AS1,
RNF34, RREB1, SHTN1, SND1-IT1, SOS2, SYNRG, SYTL2, TAF1A, TBC1D1, TCF12, TCF3, TM4SF1, TMEM258, TNFAIP8, TRPM3, WDR7, WNT7A, WSB2, XBP1, ZNF821, ZNF83, ZNF862, ZWINT, ZXDB

Down-regulated or lower (151):
ACAA1, ACACA, ACO2, ACRV1, ADAM11, ADCY2, ADCY3, AFM, AGXT, AICDA, ALDH1B1, AMPD3, ANKRD36BP2, AP3S2, APBA1, APOC2, ARHGAP25, ARMCX6, ASB1, ATF6, ATP2C1, ATXN7L1, BABAM2, BAD, BAHD1,
BBS4, BCAT2, BMP10, BRD4, C10orf95, C1orf35, C2CD2, CALCRL, CAPNS1, CAPRIN1, CCHCR1, CD28, CD44, CD7, CD86, CDC14B, CDK13, CFLAR, CHD4, CHIC2, CKS2, CLDN15, CLDN9, CLIP1, CLPP,
COL4A6, COL5A1, COL8A1, COPS8, COPZ2, CPN2, CREBL2, CRK, CRNN, CRYZ, CUL4A, CYP2C9, CYP3A43, CYP4B1, DAXX, DCHS1, DECR1, DEGS1, DENR, DHRS2, DICER1, DNAJC8, DOK4, DPYD, DROSHA,
DSCR4, DUSP1, EGFR, EGR4, EIF2B3, EML3, EPB41L1, ESYT1, FAT1, FBXW4P1, FBXW7, FERMT2, FFAR2, FGF18, FGL2, FLOT1, FOXG1, FPR3, FUBP1, GADD45A, GAP43, GBX2, GCAT, GET1, GM2A,
GNAT1, GNG11, GNL3L, GPATCH3, GRID2, GRN, GTF2A1, GUCA2B, HDC, HHEX, HLA-DOA, HROB, HTATSF1, IL1B, LYRM1, MAMLD1, MAP3K4, MSX1, MUC1, MYO10, MYO15B, NENF, NOLC1, NOSIP, OSGIN1,
OXA1L, PCM1, PHKG2, PPID, PPP1R17, PPP1R7, PRDX6, PRUNE1, PSMB10, PSMC6, PSME2, PTGS1, PTK2B, PVRIG, RBM12B, RHOA, RNMT, RPN1, SATB1, STAT5B, TFDP1, TWF2, VPS28, XPNPEP2, YY1,
ZSCAN2

Gene set: CPC001 HA1E 6H-jak3 inhibitor vi-10.0
